COPS2
Homo sapiens, Harmonizome dataset CM4AI KOLF21J CRISPRi Gene Perturbation Atlas

COP9 signalosome subunit 2.  (NCBI Entrez Gene Database, 9318)

Set type: gene perturbation
Association: gene-gene perturbation associations by differential expression of gene A following perturbation of gene B
Measurement: gene expression by RNA-seq

Increased expression (344):
SPATA12, ZNF230, TMPRSS2, OTOA, FAM163B, DPY19L2, ILDR2, TRPC7, OSBPL7, SLC2A9, OLFML1, RERG, MYOM1, CCDC63, CYP3A5, KCNIP2, CXCR5, EHBP1L1, CD48, TTC29, CD37, RHOB, RAD51AP2, PYGM, NRSN1,
LRRC17, FYB2, DIRAS1, ST8SIA4, TLR7, TPH2, CD300A, OLIG2, SKOR1, RCSD1, DPYD, ASB10, GJB3, VSTM2L, SRMS, JAG2, KNG1, SPINK2, SYBU, MAGEA4, TTC21A, PRSS41, BTLA, MAP7D2, PKD1L1,
CD160, RASSF10, CD6, FNDC7, SLC30A9, ABCA2, OR9H1, LHX1, EMCN, DGKI, FGF9, IL23R, BTBD18, HRK, HIGD1B, CHTF8, MMRN2, NMUR1, THEMIS, SPN, MUSK, GPR20, CA1, HAS2, CD226,
TMEM217, GLRA3, KCNE2, CD68, ATP1A4, STK31, PITX3, STKLD1, ZC3H11C, ZNF77, PROP1, FKBP6, CAPN5, UNC5CL, GIPR, CSGALNACT1, ASB6, DOK1, SLC22A8, MLANA, POU2F3, CDKL4, OVOL1, FAAH, NFIC,
FAM237A, ANKRD42-DT, KIF1C-AS1, IRF2-DT, MAP3K4-AS1, ZNG1C, CCDC194, C20orf204, FNDC11, H2BC13, AJM1, MINAR1, CPHXL2, CFAP65, EXOC3L2, ADGRB1, DDX43, TAS2R30, SCARA5, ANGPT1, TCP11L2, KLHL35, AKAP6, ARSL, SMOC1,
FOXL1, CCDC110, CCDC116, FAM187B, HMGCLL1, CAPN14, CCDC81, FAM186A, C1QTNF2, PRRT4, SLC9A2, TLR3, CYP3A7, CATSPER3, ICOSLG, BBS5, POLR2J2, TNFRSF18, TRIM60, CCDC13, SVEP1, ABCC3, CALY, KRTAP5-11, PENK,
IGFBP7, SMKR1, TCEA3, PYGO1, HDAC10, KLHDC8A, EFCAB8, INPP1, NTN5, CYP2C18, SLC9B1, PRTN3, CCDC152, PGR, NAP1L5, RAB27B, GPHA2, RUFY4, ARL11, PRSS50, GNMT, NBPF8, LRRC36, NGF, ZNF365,
PCDHGB1, OCA2, DCLK3, RNFT1, CRYBA1, MROH8, TEKT5, PCDH12, SLC45A1, CFAP61, MAP6, EMILIN1, CNTD1, PCDHA13, INF2, NTF4, SERPINI2, ZNF141, SLC17A8, VWA3A, TAS2R50, ZNF540, GDPD4, ADAM8, SLC52A1,
LSMEM2, ARG1, CDH15, TBXA2R, ENTPD8, GLB1L2, C22orf42, LMOD2, ZNF599, SHOX, ARHGAP20, ZBED6, SLC8A3, CFP, TRPM1, ITPKA, CLEC18B, KCNH6, CNRIP1, PCDH20, HLA-DMB, OR14A16, PIK3R6, ABCD1, PAX5,
GALNT5, GPR179, SOX30, C17orf78, CASR, PADI2, AMDHD1, PSMA8, CD28, CCDC166, LRRC31, KCNJ13, CBFA2T3, RIN1, POTEJ, ADGRF5, TSPAN19, IL32, NUTM2D, MAEL, SLC30A10, GHR, CHRM1, GPER1, NUTM2B,
GPR150, INSL3, SLC24A5, GFPT2, MLLT10, DBT, MTA1, BPNT2, MYCL, SCYL3, ST8SIA5, SPATA17, MYO1E, BCAT1, CHST2, WDR59, ZNF652, NEFH, TJAP1, MIF4GD, KANK2, ADCK5, ACOX1, BNC2, CPEB3,
DTD1, RALY, SASS6, FSAF1, CNEP1R1, FAM229B, DHX37, LEAP2, EPHB1, TMEM87A, SNAPIN, RNF217, RYK, CDKAL1, ATRNL1, KDM3A, ZC3H13, CFAP20, ATXN10, RAB38, PEAK1, GNAQ, ABTB2, TRAPPC11, SLC9C1,
ETV5, CARS2, FUT1, KLF8, RAB12, FBXW10, RABGGTB, CLASP2, TAB2, L3MBTL2, TPD52L1, RALGPS1, WDR20, TULP1, ADAM10, ITGB1BP1, TGFB2, EFNA3, ASB8, SLC4A10, DAPK2, SLC15A2, PRKRIP1, CCL28, PCED1A,
MATN3, PDE6B, TIRAP, BMP1, ARHGAP44, GMDS, UXS1, KAT14, TRAF3IP2, IDO1, ANK2, HBQ1, ZFP36L1, PPP1R42, SPDYE16, HTR3A, CCDC198, SEMA4F, IKBKB

Decreased expression (181):
DOK4, RPS12, RAB30, ALKBH4, ATXN7L3, KIF21B, SLC52A2, FCHO2, LANCL2, CDC123, LMBR1L, CFAP95, MAGEH1, ENKD1, SNTG1, CYGB, NME9, EHD2, COLGALT2, IQCC, IQCJ, RHBDF1, ZFP36, LRCH4, ASPG,
ZNF792, DEF6, GPD1L, NPTX2, ALDH1A1, RGPD5, ZNF563, NLRP2, PTGES, C20orf203, CFAP251, ELAPOR1, SEPTIN1, LOC122539214, ATOSB, TRAPPC14, H3C10, TRIM34, ARMC5, PARVG, AGMAT, FLACC1, WDR81, SLC5A2, JOSD2,
SOX8, FAM174A, SLC9A9, H2BC4, NXNL2, SV2B, AQP4, CD52, PTPN3, TMEM130, XIRP2, NFKBID, RAB3IL1, SMAD9, SYT4, KLHL17, MRGPRF, ASXL3, RHOG, BACE1, GPR161, TRIM25, PPM1G, CARD10, CLK1,
LRRC34, TRMT44, APLP1, TRIR, THAP9, ZSWIM8, H2AC25, GPAA1, TWF2, GLS2, ZWILCH, ATP5F1B, PREX2, SEMA3F, NUDT15, SKP1, ZNF506, CCT5, CCDC66, STARD3NL, MRPS26, RPS19, CLDN6, SNTA1, ASTE1,
MON1A, PABPC5, KCTD12, ATP1A3, DBI, VDAC1, NBN, ASB7, CD63, KTN1, TUBB3, RTN4R, WWC3, SCAND1, TSEN54, PPTC7, SAMD8, HOMEZ, SMAD7, GRK2, H3C12, F11R, EIF4EBP2, RNF19B, OBSCN,
DHODH, PNP, RPS4X, DLG4, IREB2, BBS2, METTL25B, AHCY, PRDX5, EMC2, BRCA2, PIMREG, NSUN3, PAM, LMBRD1, STX5, MCUB, TOM1L1, GAB1, ERCC8, AKR1B1, SNRPF, LEPROTL1, TMSB10, HSPD1,
MAP3K14, POFUT4, SLC18B1, EIF4B, PPDPF, RPS8, PRR16, TTC39B, METTL5, PLOD2, SLC38A9, HNRNPDL, ARL16, TSG101, GRIN2B, LURAP1, ADAMTS13, OSMR, GPR19, ZNF114, L3HYPDH, AFAP1L2, ZNF547, COA3, CRYBG3,
ZCCHC17, PRR13, CCNB1, NMT2, PPP1R10, CA14
